Organism: Homo sapiens
Source: Harmonizome dataset NIBR DRUG-seq U2OS MoA Box Gene Expression Profiles
Set type: drug perturbation
Association: gene-drug perturbation associations by differential expression of gene following drug perturbation
Measurement: gene expression by RNA-seq

Increased expression (10):
ATP6V0B, KISS1, C19orf33, ENAM, APRT, SELENOM, ITGB5, SERF2, ANAPC11, RPL28

Decreased expression (5):
- PIKFYVE (phosphoinositide kinase, FYVE-type zinc finger containing)
- UTP4 (UTP4 small subunit processome component)
- CRADD (CARD and death domain containing adaptor protein)
- TMSB4X (thymosin beta 4 X-linked)
- DDIT4 (DNA damage inducible transcript 4)

Set: BC-94-PR16_10uM
Dose=10uM, 5-[({3-[(3,4-Dichlorobenzyl)sulfanyl]thiophen-2-Yl}carbonyl)sulfamoyl]-2-Methoxybenzoic Acid targeting PTPRG (Novartis, 54751678)
Link: https://pubchem.ncbi.nlm.nih.gov/compound/54751678
